Set: BUB1 knockdown 96h HCC515
Species: Homo sapiens
Database: Enrichr library L1000 Kinase and GPCR Perturbations
Set type: genes differentially expressed after knockdown, knockout, mutation or overexpression of the named gene
Resource: https://clue.io/

Up-regulated or higher (300):
ABCD1, ABHD4, ACR, ADAMTS12, ADD2, AFDN, AIPL1, ALOXE3, AMELX, ANGPT4, ANP32CP, APAF1, ARHGAP1, ARHGEF15, ASCL3, ATAD5, ATP2C2, ATP4A, ATP6V1D, ATXN3L, B3GALT1, B4GALT7, BLZF1, BMP10, BMP3,
BMP8B, BPY2, BRWD1, BTNL2, C14ORF56, C22orf46P, C8ORF60, CATSPERG, CCDC30, CCDC33, CCDC82, CDC42EP1, CEP131, CHRM2, CHRNB3, CIITA, CLCNKB, CNNM2, CNTLN, CRHR2, CRYBG2, CSN3, CUZD1, CXCL12, CYREN,
DBT, DCC, DDO, DDX42, DPPA4, DRD2, EDA, EED, EIF3F, EPO, EPX, ERICH1, ESPL1, EYA3, FBXW10B, FCAR, FETUB, FFAR3, FGF22, FLJ42627, FOXD3, FOXE3, FOXL1, FOXN3-AS2, FRMPD1,
FUT6, GABRQ, GAD2, GCM1, GHSR, GJA9, GLI2, GML, GPR12, GPR135, GPR21, GRID2, GRIK3, GRM8, GSC2, GSK3A, GUCY1A2, GUCY1B2, GUCY2F, H1-6, H2AC15, H2BC13, H2BC17, H4C7, HES2,
HOOK1, HOXD9, HTR1D, HTR4, HTR7P1, HUWE1, IFNA10, IFNA21, IFNA4, IFNA7, IGBP1, IKBKB, IL12RB1, IL22RA1, IL37, INTS9, IRF4, ITFG2, KCNMB2, KIF24, KIF25-AS1, KIR2DL1, KIT, KLHL4, KLK15,
KLRA1P, KMT2D, KPLCE, KRT35, KRTAP1-3, KRTAP4-7, LAMB4, LARGE1, LBX1, LCMT2, LOC100131532, LOC100287483, LOC100507164, LPAL2, LRAT, LRRC3, LRTM1, LY6G6E, LYZL6, MBD1, MBD2, MECP2, MGC2889, MINDY2, MLNR,
MRTFA, MS4A2, MST1L, MTMR8, MTOR, MUSK, MYCNOS, MYO3A, MYO5A, N4BP2L2-IT2, NACA, NAG18, NCBP1, NCLN, NHERF4, NME8, NPAP1, NPC1, NPHS2, NRSN2, NTN1, NTNG1, OR10J1, OR12D3, OR1G1,
OR2J3, OR2S2, OR2W1, OR3A2, OVOL1, OXLD1, P2RY4, PACC1, PACS1, PADI4, PAPOLB, PCDHGA11, PFKFB4, PKD2L2, PLA2G2E, PLA2G2F, PLAA, PLEKHG3, PNLIPRP2, POU6F2, PPARD, PPBPP2, PPY, PPY2P, PRAMEF11,
PRAMEF12, PRG2, PRG3, PRKCH, PRLR, PRR14, PRR34, PTGER3, PTPN14, PTPN21, PXN, PYY, QPCTL, RAB11FIP3, RAN, RASAL2, RBM12B-AS1, RBP3, RCVRN, RFC1, RHD, ROR2, RPA4, RPL17, RPL19,
RPL5, RPL7, RPS14, RPS3A, RPS6, RPS6KA6, RPS7, RS1, RTEL1, S1PR5, SCN5A, SCNN1A, SEC24D, SHANK1, SLC13A3, SLC22A8, SLC28A2, SLC5A12, SLC6A13, SLC7A4, SMAD4, SMAD5-AS1, SMCP, SMG7-AS1, SPATA6L,
SPDEF, ST3GAL4, SUPT6H, SURF1, TAAR3P, TACR1, TACR3, TAL1, TAPT1, TELO2, TEX41, THRB, TNFSF11, TPT1P8, TREH, TREX2, TRIM10, TRIM33, TRMT44, TRPC6, TSPAN2, TSSK2, TTC22, USP29, USP32,
USPL1, VAV2, WNT1, WNT2B, XYLB, YY2, ZBTB7A, ZC3H7B, ZCCHC14, ZFYVE26, ZMIZ2, ZNF132, ZNF141, ZNF263, ZNF33B, ZNF355P, ZNF362, ZNF391, ZNF407, ZNF549, ZNF550, ZNF589, ZNF695, ZNF81, ZXDB

Down-regulated or lower (300):
SQSTM1, TTLL4, CCDC93, SCN8A, PCDHA10, R3HDM4, EXOG, BLTP3B, WRNIP1, BRD8, PHF20L1, HSD17B3, PSD, B9D1, CDK16, POP1, KRT3, ASIC4, LOC100506469, GUCA1B, PRKACG, BRCA1, PHF24, MTPAP, BCL3,
TBX4, NDOR1, ABCC6, GEMIN4, KIF20B, TIMM17B, RPL23AP53, RCE1, STK17B, DUS2, WRAP53, IL23A, GEMIN7, MC1R, LUZP2, PARP11, LLPH, ZSCAN26, CSK, LCT, NRF1, PTPN9, TSN, SLC35F6, PCBP3,
KCNC2, BBLN, PTPN6, KBTBD4, LRRC37BP1, RHEB, KYAT1, MGAT5, H3-4, USP12, DDX43, CA5B, UNC13A, CDC5L, FAM66D, PRMT7, CDC25A, PSPN, PPP1CB, ADARB2, GRIA3, MKRN3, PTCH2, KIF3A, NOL10,
KCNQ4, SYT12, DGCR8, FSHB, KLF12, MLLT10, MIEF1, OCLM, REST, ZNF444, RAP1GAP, ARSB, ANXA2P1, SLC35C1, SLC6A6, ABCB9, RNF121, TERF2IP, MAP3K20, OAZ3, SGPL1, TRD, GRIA4, OGG1, SMOX,
HRH2, THAP3, TOM1, SLC18A3, DEFB126, PSG11, CPLX2, MACROD1, PHF2, CYP2D6, CHRND, PRDM16, FAM204A, EDC4, MCM9, NHLRC2, TMCO1, DTNB, SCLY, NXPE3, KIR2DL2, BCAP29, STEEP1, LMAN1L, SMARCC2,
PDE11A, KCNQ3, SUMO1, NBR2, ATF6B, ORC2, MYH14, TCP10L3, ASIC1, CADM4, MLL4, CRYGC, RALGAPA1, ZFPL1, CCDC22, SOCS3, CRACDL, SLC49A3, FCN2, PKDREJ, KCNC3, CENPO, MIR600HG, CIZ1, RNF14,
EMC1, BCL2, POLG, APC, LMTK2, TP53TG5, TARS2, GSTCD, VIM, ADAMTS6, LRRC40, TRIM66, SLC4A1AP, NEUROD4, NEU2, LINC00474, ZFHX2, MATR3, ALG12, SLC12A4, ABCG4, COX11, MAMLD1, METTL16, TIMM44,
FGF6, CCT8L2, UBE2D1, ADAM20, NFYA, DDX28, PTTG3P, RNLS, CDH15, TLX1, GRIK5, POU6F1, FBXL8, SNX15, SLC48A1, CXCR6, KIR3DL3, ADGRF1, EFR3B, OR7E24, CNOT9, GPR25, CXCR5, NOC4L, BCL9,
DLG5, WDCP, GPR45, FLJ11710, SSX3, TXNRD3, ABCD4, LOC100131510, KLHL22, PER2, CDC45, OR7C1, ALK, ATP6V1G2, LMO1, TAOK3, MTNR1B, GPATCH4, OR7E19P, ACTA2, VPS45, B4GALNT1, LY6G5C, ZNF177, ACTR5,
POLR2I, KLRD1, PPP2R1B, SEMA4F, C1orf159, LSAMP, MYCT1, PNO1, KCNA4, THRA, APC2, SCAND2P, RAB28, CDH22, TRGV5, KLHL1, TRADD, MRPS18A, SMYD5, PSMD9, SPG21, DNAH3, CIB2, MECR, ACSL6,
USP19, B9D2, SAA3P, ADRB3, LOC79999, LETM1, ZFP64, CFAP74, ARSD, H2AC4, EPB41L5, PHAF1, TSR2, SLC7A6, USP22, ZNF74, TBX6, GMEB2, SMG6, ZBTB22, NSFL1C, HABP4, ATF7, ATP9A, POLR2D,
PRPF18, KCNA3, ZNF639, TBKBP1, ZNF528, SMIM8, CNGB3, RPGR, NAE1, ULBP1, TMEM238L, PEX16, SPN, PHKA2, LYRM9, FKBP8, SERPINA10, LHX5, SFRP5, ZNF35, MYO15A, CHST8, MEGF6, PIN1P1, SNAP91
